Gene set: LYN knockdown 96h HCC515
Species: Homo sapiens
Database: Enrichr library L1000 Kinase and GPCR Perturbations
Set type: genes differentially expressed after knockdown, knockout, mutation or overexpression of the named gene
Resource: https://clue.io/

Up-regulated or higher (300):
ABCB11, ABCB8, ABHD6, ACBD4, ADAM7, ADARB2, ADRB1, AKAP5, ALX3, ANGPT4, ANKRD12, ANO10, ANXA2P1, AOC4P, APBB3, APC, APEH, APOC4, ARFGAP2, ARFRP1, ASAP3, ASTE1, ATG12, ATG3, ATP2B3,
ATP5F1C, ATXN7L1, B4GALT6, BAZ1B, BBS9, BEST1, BICDL1, BLCAP, BRSK2, C14orf93, C1orf54, C3orf18, C8A, CACNA2D1, CADM4, CALR, CATSPERB, CBLIF, CD226, CDC25B, CEP104, CEP63, CFAP410, CHKA, CHM,
COMP, COX7C, CREB3, CROCC, CRYBA1, CSF2RA, CSNK1D, CUX1, CYB5R3, DCP1A, DCTN2, DCUN1D4, DDAH1, DET1, DHDDS, DHRS3, DHX16, DMD, DMPK, DNAJB12, DNAJB9, DNM2, DOCK5, DTNA, EAPP,
ECE1, EDDM3A, EEA1, EFNA2, EIF4A1, ELAC1, ERAP1, ERC2-IT1, ESRRA, ETNPPL, ETV2, ETV6, EVI5, EVX1, EXOC6B, EZH1, FAM107A, FAM149B1, FAM3A, FAM86C1P, FAM8A1, FBXL8, FGF7, FGF8, FOXB1,
FOXD3, FRMD4B, FSHB, FXYD1, G3BP1, GAS1, GCDH, GCM1, GID8, GIGYF2, GLUD2, GOLGA2P5, GOLGB1, GPER1, GRIN2D, H2AC18, H4C7, HACL2, HCG4, HELLS, HES2, HIF1A, HTR2C, HTR7, ICAM3,
IFFO1, IFT27, ISYNA1, ITGB1, ITSN1, KCNA2, KLKB1, LAMP2, LGI1, LILRB5, LMTK2, LOC92249, LPAR2, LRAT, LRCH3, LRRC3, LSM7, LTF, MAML3, MAPK4, MASP2, MAU2, MBL1P, MBNL3, MBTPS1,
MCM3AP-AS1, MCPH1, ME2, MED13, MED18, MGAT5, MLLT1, MLYCD, MMP24, MOS, MPDZ, MRPL22, MRPS18C, MTRF1, MUSK, MYEF2, MYH9, MYO7A, MYRF, NADK, NAGLU, NCOR1, NDUFB7, NEK1, NEUROG1,
NFE2L1, NKIRAS2, NR1I3, NRL, OAZ1, OR3A1, OR3A2, PACC1, PARP11, PBRM1, PDC, PDGFB, PDK2, PEX16, PGPEP1, PIGB, PLA2G5, PLCL1, PLEKHA2, PLEKHA6, PLEKHH3, PLEKHO2, POLM, POU3F1, PPIA,
PPIL6, PRKN, PRO2964, PRSS22, PSCA, PSPN, PTBP1, RAB33B, RALGAPA1, RARA, RHOC, RIOK2, RNF14, RNF2, RPGR, RPS13, RPS27, RREB1, RWDD2A, RXFP3, S1PR1, SARDH, SCN10A, SCN8A, SEMA4G,
SENP3, SENP5, SETD2, SGCD, SH2B2, SH3BP2, SHH, SIK2, SIM1, SIRT5, SLC25A23, SLC25A42, SLC27A3, SLC49A3, SLC68A1, SLC7A4, SMAD4, SMR3B, SNX16, SPAG11A, SPAG7, SPIDR, SQSTM1, SRC, SRP14,
SRRM1, STAG3L4, STK11, STK3, STX10, SUPT7L, TAOK2, TBX6, TCAF1, TLL2, TLR6, TMA16, TMED7, TPT1, TRAPPC6A, TRIM33, TRIP11, TSPAN4, TTC21B, TTLL3, TULP1, UBE2B, UBR2, UGT2B15, UNC119B,
VGLL3, VPS53, WDR41, WNT1, XPC, YJU2B, ZBTB25, ZBTB48, ZKSCAN3, ZMYM5, ZNF268, ZNF280D, ZNF3, ZNF335, ZNF460, ZNF467, ZNF484, ZNF668, ZNF669, ZNF688, ZNF75D, ZNF771, ZP2, ZXDB, ZZEF1

Down-regulated or lower (300):
ABCG4, ABO, ACRV1, ACTL7B, ADAM18, ADAM20, ADAMTS13, ADCY10, ADRB2, AGAP2, AIPL1, AKAP4, AKIRIN2-AS1, ALLC, ALOXE3, AMIGO2, ANKS1B, AOC2, APOL5, ARL5A, ASIC3, ASIC4, ATG10, AUNIP, BAIAP2L2,
BARX2, BIRC5, BRAF, BRCA1, BTG4, BTRC, BUB1, C22orf46P, CAMKV, CANT1, CAPN2, CCDC28B, CCDC30, CCDC33, CCDC70, CCR8, CCS, CCZ1, CD63, CDC14A, CDC25A, CDC45, CDCA8, CDT1, CFAP74,
CHAF1B, CHRNB3, CHRNE, COL19A1, COX10, CRABP1, CRH, CST8, CT62, CTAGE1, CYLC1, CYLC2, DCAF17, DDX4, DIAPH3, DLGAP2, DLX6, DNAI7, DNAJA3, DOHH, DSCAM, DTNB, DUOX1, DUS1L, DUS2,
E2F1, EDN2, EFCAB6, ELAVL2, ENOPH1, F2RL3, FAM66D, FEN1, FEV, FGD6, FGF23, FLJ20712, FMO6P, FOXD1, FOXN1, FOXP3, FOXRED2, GABRA1, GEMIN7, GGTLC2, GJA8, GLE1, GLP1R, GOLGA6A, GPATCH4,
GPR137, GPR50, GRIA4, GRIN2B, GRIN2C, GSN-AS1, GSTT4, H1-3, H2AX, HAND2, HECW1, HLA-DOA, HLA-DRB6, HSPB6, HTR1F, HTR6, HYDIN, IFNA10, IFNA16, IFNA2, IFNA21, IFNA6, IFNA7, IGHA1, IGHG1,
IGKV1D-8, IL12RB1, IL17A, IL21, IL5RA, INE1, JPH3, KCNA4, KCNAB3, KCNC4, KCNJ14, KDM4D, KIF25, KIR2DL2, KIR2DS1, KIR2DS2, KLHL25, KRT32, KRT35, KRT36, KRT38, KRT76, KRT8, KRT84, KRTAP5-8,
KSR1, KYAT1, LGALS13, LIM2, LIMK1, LINC00837, LMO1, LOC100130331, LOC100134713, LOC441601, LOC79999, LTA, LYZL6, MADCAM1, MAGEC2, MAP4K2, MAPK8, MARK4, MATN1, MCM3AP, MDFI, MIER2, MKRN3, MS4A5, MT4,
MTNR1A, NAA11, NAT10, NCAPH2, NCLN, NECTIN1, NEU2, NEUROD2, NEUROD6, NOS1, NRF1, NSUN7, NT5C, NUP188, NUP50, NUP54, NYX, OCLM, OR2B6, OR5I1, OR7A17, OR7C1, OR7E24, OSBPL10, PCDHA2,
PCDHB1, PDIA2, PFDN6, PFKFB4, PHF24, PIWIL1, PIWIL2, PKDREJ, PLA2G3, POFUT2, POLR2A, PPARD, PPEF2, PPP2R5D, PRKCG, PRPS1L1, PRR34, PRRG3, PRX, PSG11, PSMC3IP, PSMD2, PTPRJ, PUM3, PVT1,
QSER1, RAB11FIP3, RAD51D, RANBP2, RAPGEF3, RDH8, RECK, RFC1, RGSL1, RHO, RNF17, RNF8, RORB, RPAIN, RPL7, RPS2P45, RPS6KA6, SCRN1, SH3TC2, SHCBP1L, SLC16A8, SLC1A6, SLC24A1, SLC30A3, SLC35G2,
SLC39A9, SLC5A4, SLITRK2, SMYD5, SSX1, SSX3, STK16, STUB1, SYNGR4, TAAR2, TAS2R14, TAS2R16, TAS2R8, TBC1D29P, TBX4, TCF20, TCL6, TCOF1, THRA, TIMELESS, TIMM8A, TIMP3, TNP1, TRAIP, TRMO,
TROAP, TUB, TUBA3C, TWF1, UBA6, UBQLN3, ULK4, UMPS, UNC5C, USP49, VPS33A, WDHD1, WDR4, WDR55, WNT6, WNT8B, WRNIP1, ZCCHC4, ZCWPW1, ZFP36L2, ZFR2, ZNF280B, ZNF787, ZNRF4, ZPBP
